Organism: Homo sapiens
Source: Harmonizome dataset LINCS L1000 CMAP Chemical Perturbation Consensus Signatures
Set type: small molecule perturbation
Association: gene-small molecule associations by differential expression of gene following small molecule perturbation
Measurement: gene expression by L1000 assay

Increased expression (337):
SOX2, MAPKAPK5, MAP2K7, KCNJ5, ME1, RBM4, CCDC86, GZMM, WASF3, INPP4B, NXF2, SLC50A1, NR1H3, ZDHHC8BP, EPS15, SREBF1, MBNL2, ADGRL1, CYP11B1, TNFSF15, EXOC2, EIF4G3, HDAC4, CLN8, CASP2,
TIMM22, GHRHR, RYR1, TMX2, DNM1, FABP3, PITPNM1, DCBLD2, KIAA0319, C2CD2, POLR3C, SYNGR3, BCL7B, GTF2H3, ZBTB16, EMID1, NFKB2, TKFC, SLC29A2, PACRG, KCND1, LTA, PHLDA2, HMG20B, AGPAT4,
SRSF6, IL27RA, KIF13A, PBXIP1, CCND2, DST, TARBP1, SARS2, SLC25A23, PRKD1, SIM1, YME1L1, UBQLN4, ST6GALNAC2, RFX5, CYP11A1, NAB2, ETV1, FOCAD, DKK3, GTPBP4, CDKN1C, FBXW12, LYRM4, ADAM23,
FBN2, CARD9, ACP6, TNFSF18, CAND2, NOTCH2NLA, TGFB3, ZNF562, FNDC3A, PLAG1, TMEM132A, GCLC, C8orf44, CAMK1D, LIM2, PIP4K2A, TMEM165, LYRM9, NR5A1, EIF5, SLIT2, METRN, CCL4, PCSK1N, CUL9,
NFKBIE, PSMD4, EML3, MIR22HG, TAF6L, IGF2BP1, RALA, CSH1, SLC9A8, ADH7, ECE2, LIPE, CNPY4, SLC9A5, THOC2, ABI3BP, CDH12, C7, NOL9, PPP2R5E, TACC1, GPX3, EPB41, MTHFSD, ATR,
CLDN1, UBE2V2, ELP1, TNFRSF13B, ARFGEF1, CSPP1, WLS, TIMM9, DLK1, PYY, PHKG2, PAX8, PLEKHA4, MCOLN3, ATP6V1D, PAQR6, GSTZ1, TPP2, CTNND1, PEX10, FIP1L1, SPATS2, FTH1, APTX, MYL10,
LPAL2, KCTD15, RGCC, PLLP, CSHL1, ABAT, SEPTIN4, SHMT2, BEND5, ZNF460, DNAJC24, TMSB15A, SPON1, ZNF44, B3GAT3, TCF25, RAD23A, SLC30A5, MRC2, ABCC9, LGR5, NAGLU, TNIK, TXN2, NDUFA10,
AMD1, CFDP1, LMO3, H2BC13, PRKDC, CUL2, KDM5B, CGB3, ERMAP, HTR2B, TAAR3P, COL4A4, IRF9, NAALAD2, B9D1, ANKFY1, NT5DC3, ADAMTS3, PLEKHB1, WSB1, CTDSPL, GMCL1, PLP1, DSTYK, RAB22A,
WT1, EPCAM, MNT, P2RX7, KDELR3, GSTT1, COL4A3, LRPPRC, TUBB4A, NF1, ZNF271P, GPHN, CDK2AP2, TPMT, DNAL4, CDX2, ADGRE5, IFRD2, SCN9A, ZNF202, ANKRD2, CMTR1, CALY, CADM4, XRCC2,
DXO, IFT27, SNTB1, MAP9, C1orf159, CAPN3, MTMR10, USP18, PPARA, HKDC1, CYP2A13, FBXO2, PHF11, HIPK3, WWC3, ADAM9, CD83, UGGT2, ABCC3, TRIM5, MRPL9, TFAP2C, ASPH, ZNF160, MRAS,
AGTR2, ARSD, PRKCZ, MRPL4, DHX58, SEMA6C, IBTK, DGKG, TRIM38, ADSS2, NYNRIN, DAD1, BTBD18, RNF122, ISYNA1, RPL23AP32, NIPAL3, S100A11, ALDH4A1, PPFIBP1, WNT4, PBX2P1, MYO15B, MICAL3, NFATC3,
LGALS14, ASPA, CACNB4, MAFF, RHOF, ABCB4, PDGFRA, CYP11B2, SFRP5, TP63, MAPK1, DDB1, DNASE2, IPO5, ENOSF1, WAC, TARS2, APOBEC3C, HEPH, OSBP, GNG12, PMVK, ACAD10, TMBIM4, ADAT1,
SETD1A, FOXB1, SYNCRIP, TOMM40, ARFGEF2, STX11, HDGFL3, NXN, DNAJC1, UBE2L6, PARD3, MNX1, RGP1, CLSTN3, TMEM212, MTMR2, ALPK1, FAS, UFSP2, DENND4C, GRAP2, AP5Z1, CRX, MAGEH1, SLC35E1,
UBAP2, TNFRSF10D, SLC9D1, MEG3, PLEKHG3, RPL10A, TMEM135, LITAF, SERPINB8, LRRC47, SLC1A6, E2F2

Decreased expression (347):
BACE2, CARMIL1, CRLF2, ZNF197, CEP170, NR3C1, NPRL2, NFATC4, CD93, PRAMEF12, TMPRSS6, AFTPH, PGAM1, LAT2, VPS33B, DGCR5, ZNF710, SH3GLB1, CD180, YWHAQ, IL9R, ZNF552, PARP6, RNF8, CDC123,
GRK4, MYD88, FN3KRP, LY86, ITGAE, ATG10, ADM, XKR8, PMCH, RPLP0, ZNF623, NDUFB8, MAP4K4, ZDHHC6, DUSP3, DEPP1, RPL13P5, PTBP2, STC1, SIRT7, RNF34, MRNIP, VANGL1, NCF4, ZNF34,
PCOLCE2, ZNF227, ITGA7, HMGXB3, CTPS2, STAC, KYNU, OR12D2, LAS1L, TMEM156, HLA-DRB6, PRKCH, COX6B1, PRC1, FTSJ3, BTG4, POU4F2, TBCD, PRLR, TGM5, RPS5, INTS14, PSMC5, LINC00574, GDAP1,
CCNP, RRP8, ARR3, PPM1G, POLG2, UBAC1, KIF3C, LRP6, COMMD4, CDKN2C, EHHADH, PGAP4, LMO2, SERPINA3, GFI1, PKLR, CISH, DNAJC12, SNRPB, HAPLN1, NUP42, PXMP4, GALR3, NARF, DPEP1,
TBC1D8, XRCC4, NEUROD2, CPNE1, INPP5K, ETAA1, NOTCH4, ZC3H7B, PLPPR4, TUFM, ZFP30, ZNF133, OR2B6, SMYD3, HAUS6, DCAF17, TMA7, KCNC3, FAM184A, GDF5, ZNF8, RAB11FIP5, SERHL2, SLC5A7, ARSF,
SYNGR1, PCNA, DYRK3, HDAC3, PCTP, FGF23, SLC5A5, HAND1, RAMP3, G6PC1, FAM32A, TOR1AIP1, RPAP2, PTTG1IP, IDH2, RNF24, MTF2, TAT, TBCCD1, CPN2, WDR45B, CLDN17, ASNSD1, GM2A, NUDT1,
USP39, GRM2, DNM1L, CCP110, EIF2B4, IRAG2, ARL4C, PRMT2, KMO, VIPR2, POLR3D, VPS26C, CCT7, QSOX1, H2BC5, MIEF1, THAP11, PCDHGA10, ABRAXAS2, CNTRL, ARID3B, UNC5B, PCBP1, MKLN1, GINS2,
SUMO3, HCCS, ZNF232, PRKAR2A, ZKSCAN4, CHST10, CCDC7, HSD17B3, ZNF208, FAM163A, KIF20B, ZNF250, PPCDC, NOL4, FTCD, RHO, RACK1, HMMR, NOS3, ONECUT2, PGRMC2, TATDN2, LRIF1, CLK3, TBC1D9,
MAB21L1, MAPK7, LANCL1, NGLY1, PCDH12, CCN5, CXCR1, WDCP, C1orf216, ZNF532, CXCL5, SERF2, DNAH9, PHKA2, TFCP2L1, SPP1, LCP1, CLSTN2, MNS1, EOGT, MCM6, SRP14, APC, UPB1, BFSP2,
ADAMTS12, APPL1, KLF8, MYO1B, BRWD1, BMERB1, MAP2K5, PRDM4, CYSLTR1, CLK4, CISD1, TUBA1B, CBLN1, ACAT1, THBD, ARHGEF15, COPS6, KRTAP1-3, DR1, KCTD2, GLMN, CX3CL1, PSMB8, ZNF235, PLIN3,
ALKBH1, ITGB2, PSCA, RNF7, CCR2, TNFRSF11A, EXOSC5, SLC20A1, NPHS2, RASAL2, PMP22, NGRN, CCL23, RAMP2, HOXC5, ZNF835, SNRPA1, C11orf68, POLH, ZNF112, CPB1, EFCAB11, TBXT, TUBA1C, ELK3,
MFSD1, MYT1L, KCTD9, NDUFAF7, SPR, OGG1, POLR2F, COX6A1, PPIH, STS, RPL23AP7, FAIM, KRTAP5-8, SLC5A6, CD300C, ZNF606, PGC, VPS39, MILR1, GLCE, ZCCHC4, PHOX2B, TAF5L, KIF18A, MANSC1,
PSIP1, PRPH2, SF3B1, BTK, DNAJC9, MTAP, MRM2, YBX1, SART3, AURKC, ZNF384, EDRF1, RABEPK, ETNK2, MRPL39, IGLL1, GSTM4, EXO1, SLC29A1, STYK1, TIMP1, UQCR11, CHRNA2, PEX12, TBC1D1,
ZNF419, ADAM20, BTRC, NEIL1, PLK1, MPP3, SYBU, TRMT1L, PFKL, RPL18, TUBGCP2, DPF3, SNRNP25, SPAST, FABP7, ABLIM3, PRDM2, PUS7L, ACOX3, RPL8, GSK3A, H1-10

Gene set: thiamphenicol-glycinate
